dienestrol-3448
Homo sapiens, Harmonizome dataset CMAP Signatures of Differentially Expressed Genes for Small Molecules

Set type: small molecule perturbation
Association: gene-small molecule associations by differential expression of gene following small molecule perturbation
Measurement: gene expression by microarray

Increased expression (99):
UCN ATF3 SGK1 GLS2 ARC IGFBP5 SYMPK LHX6 RFXAP GALK2 PVR IL2RG LAT2 TCHH HLA-DQB1 JUN LAMB4 STYK1 MPZ TENT5C ZNF440 OR2H2 PIGC PLAUR SNAPC5
COL1A1 TNFAIP3 SLC24A3 SFTPB KLF10 KLF2 NDUFAF5 GEM CNNM1 LRRC17 CLN8 TFPI2 DDIT3 SPTAN1 BHLHE40 IFT140 RGS2 ST3GAL2 PRKCE HSPA6 VPS37A SPRR1A PIM2 GADD45B DUSP1
GADD45A HBEGF SERPINA1 TMEM63A DNAJB1 EGFR EGR1 CEMIP MGAT2 RPL18 MAFF MTRF1L ALDH4A1 LARP6 H3C2 IGHA1 SYBU FOS FOSL1 RRP12 EGR3 H4C5 PHLDA1 TAFAZZIN CACNB4
TJAP1 DCAF13 EXPH5 DAPP1 RIGI FBXW10B SMOX SERPINB9 BCL2A1 NME5 ZFP36 ZNF329 LIF ZDHHC14 CD83 IRS2 HOXC10 H2BC8 TMEM212 ELOVL2 ZNF10 ZNF442 MST1 GNRHR

Decreased expression (99):
SAYSD1, C11orf68, TBP, TGFB3, LYPLA2P1, CAPN15, LIMA1, ZNF574, CENPT, PIGZ, PDK1, IRF6, ALDH1A3, SYNJ2BP, TIMM50, EML4, MAGI1, TINF2, PRICKLE3, PLEKHM2, DYRK3, CASD1, THNSL1, NEK11, MTNAP1,
PROS1, SP1, KIF13B, ARHGAP45, MPDZ, RIBC2, CLDN9, NUBPL, CYP2J2, AZI2, TRIM45, RPH3AL, CTNNBIP1, BAG4, CCDC85C, SEMA4A, LSM14B, ID3, TOM1, MBIP, CCNJ, SUN2, CST6, MFSD11, SLC12A9,
VASH2, C1orf159, SLC26A6, SUV39H2, P2RY6, RPAP1, NAT9, TMC5, MED9, RAB5B, COPS7B, BAK1, ZMYM3, DYNC2H1, MAP9, GHR, KCNN4, TGFBI, CHST7, THOP1, ASAP1-IT1, TMEM135, ACTL8, TRAPPC2, FOXRED2,
C5AR2, PYCR3, SKA1, SEC22A, SLC38A12, ITPRID2, TNKS2, COL9A2, CLMN, PRKX, FAM169A, TUBA3C, ZNF480, CFAP44, BBS7, TCEAL1, ADGRG6, TMEM62, SLC22A14, TMPRSS2, RASAL1, LZTS3, GIT1, GUSBP3
